POLE
Homo sapiens, Harmonizome dataset CM4AI KOLF21J CRISPRi Gene Perturbation Atlas

polymerase (DNA directed), epsilon, catalytic subunit. This gene encodes the catalytic subunit of DNA polymerase epsilon. The enzyme is involved in DNA repair and chromosomal DNA replication. Mutations in this gene have been associated with colorectal cancer 12 and facial dysmorphism, immunodeficiency, livedo, and short stature. [provided by RefSeq, Sep 2013] (NCBI Entrez Gene Database, 5426)

Set type: gene perturbation
Association: gene-gene perturbation associations by differential expression of gene A following perturbation of gene B
Measurement: gene expression by RNA-seq

Increased expression (297):
SLC28A2, LIPK, MTMR11, ZNF879, INPP4B, FBXO4, RHBDL1, TFF3, M1AP, SCUBE1, EYA4, RFX4, MRPL53, ENOX1, ALK, APC2, NAIF1, TOR4A, PCDHB9, CNTNAP4, RAD21L1, PZP, S1PR5, TSKS, NALCN,
VEGFD, DIO1, H3C4, ANKRD45, MYL11, ZNF112, CFAP141, PFN4, PCDHAC1, ZNF804A, NFKB2, CRYGN, SLC37A2, HGF, TTC21A, NANOS2, RSPH6A, GPR6, LHCGR, LDHD, ABCC3, FABP6, CPLX4, RP1L1, RUNDC3A,
ALG1L2, VCX, IGFL3, AKAP3, CCL5, AVPR2, PHYHIPL, CXCL3, GADL1, PTGER1, CRX, MRO, CD68, KIAA2012, KCNIP3, GMFG, TRIM72, CA1, LMO1, USP50, CSMD3, SPOCD1, LBP, SYCE3, CIITA,
PAPPA2, FLI1, DPPA3, PECAM1, MOGAT3, SCARA5, SLC67A1, AHNAK2, DNAAF1, STMN4, POM121L2, ANO3, KLB, PROC, PELI3, RAB36, SELL, F5, CNTN3, LRRN4CL, MGAM, USP2, IFT70A, CIMAP1D, LOC124906010,
CCDC197, DEUP1, GBA1, CFAP119, EPOP, TTLL13, CARMIL2, STAT4, BGN, ZNF728, PMP22, ASIC3, LDHAL6A, IDO2, MEOX1, TNFRSF18, TRIM68, CLDN2, CCDC17, KLRF1, PCDHB10, CATSPERQ, RNASE4, SLC35D3, ACTL8,
OR2AT4, CYP3A4, GDF9, PNPLA1, VCX3A, RBM44, PLB1, CDK5R2, MYOT, LECT2, SEMA3G, KCNAB3, KCNAB1, TACSTD2, CXCL16, PLCXD3, ANKRD37, CDC20B, EFCAB3, PIH1D2, BTNL2, ANKRD63, KLF1, TDRD10, SLC47A2,
CDH15, CBX4, MRAP, TNFRSF25, CCDC27, NLRC5, RAB40C, CCL25, FZD1, RUFY4, PDGFRA, PRSS57, SCGB1A1, FCN3, PLA2G4D, CASS4, KRTAP21-2, CCDC88B, BMX, BAIAP3, EBF2, CSRNP1, RASGRP3, PGR, NCR1,
RAPGEF3, INSL6, RBPJL, SERPINB4, BCL6, FAM151A, UNC5A, TTC29, SLC17A9, GJC2, FCER1G, ATP10B, GPR68, AGAP2, GPR119, SEC14L4, ANKS4B, LRCOL1, IGF1, ZNF843, KLK8, CHRNA3, UTS2R, BEAN1, SCNN1B,
FCRLB, GDPD4, ITGAL, C5AR1, LGALS14, ST8SIA4, HIGD1C, ALDH1A2, ALDH1A1, NFE2, DCST1, TGM5, GPD1, OR10G3, ASCL5, SHBG, SCTR, KCNK13, NOXRED1, MAGEA12, ABCD1, TNS2, BTBD18, SLITRK4, LUZP4,
C3orf18, AIPL1, CHRNB4, ARMCX5, SLC5A5, PRDM1, GAD1, HTR4, TICAM1, FGF9, GALNT15, C12orf42, CIAO1, MASTL, SLC13A5, PIP5K1C, TOGARAM1, DNAJC27, CCDC34, LRG1, ANGPTL1, FBL, DYNC2H1, TMEM74, SATL1,
NUAK2, MAPRE3, GOT2, TARBP2, GGACT, HMGA1, MLF2, POLR3E, VPS25, ICE2, DZIP1, ENKD1, IQCH, RAB11FIP4, SCOC, SLC25A3, DNAJA3, ZNHIT3, GRN, JKAMP, MRPL4, DCAF13, WDR18, TMEM167A, RIGI,
CENPN, KLHL13, ARHGAP44, CDYL, CENPO, PTPN6, YKT6, PMM2, POMK, GMFB, TMSB4X, MSANTD4, EAPP, HAUS5, SLC52A3, PFKFB3, GID8, MFF, TTC7B, MAGED1, MGST3, MAP1B

Decreased expression (149):
- C1QTNF6 (C1q and TNF related 6)
- ZNF784 (zinc finger protein 784)
- NLRX1 (NLR family member X1)
- CYP2R1 (cytochrome P450 family 2 subfamily R member 1)
- TIGD2 (tigger transposable element derived 2)
- SEC31B (SEC31 homolog B, COPII component)
- ENTPD1 (ectonucleoside triphosphate diphosphohydrolase 1)
- UQCRHL (ubiquinol-cytochrome c reductase hinge protein like)
- EFNA3 (ephrin A3)
- CCDC68 (coiled-coil domain containing 68)
- OXSM (3-oxoacyl-ACP synthase, mitochondrial)
- SLC25A48 (solute carrier family 25 member 48)
- ATG9B (autophagy related 9B)
- F12 (coagulation factor XII)
- GPR158 (G protein-coupled receptor 158)
- MXD3 (MAX dimerization protein 3)
- MT1E (metallothionein 1E)
- ACTR5 (actin related protein 5)
- NRBP2 (nuclear receptor binding protein 2)
- MYOZ1 (myozenin 1)
- BATF2 (basic leucine zipper ATF-like transcription factor 2)
- KHK (ketohexokinase)
- CHML (CHM like Rab escort protein)
- CRABP2 (cellular retinoic acid binding protein 2)
- NPIPA2 (nuclear pore complex interacting protein family member A2)
- KIAA0319 (KIAA0319)
- ZSCAN12 (zinc finger and SCAN domain containing 12)
- ST6GAL1 (ST6 beta-galactoside alpha-2,6-sialyltransferase 1)
- RHNO1 (RAD9-HUS1-RAD1 interacting nuclear orphan 1)
- ZNF446 (zinc finger protein 446)
- ZNF195 (zinc finger protein 195)
- RIPK4 (receptor interacting serine/threonine kinase 4)
- DPH7 (diphthamide biosynthesis 7)
- C1orf74 (chromosome 1 open reading frame 74)
- CFAP210 (cilia and flagella associated protein 210)
- SMIM29 (small integral membrane protein 29)
- SNAP91 (synaptosome associated protein 91)
- CFAP73 (cilia and flagella associated protein 73)
- PCCA (propionyl-CoA carboxylase subunit alpha)
- DLC1 (DLC1 Rho GTPase activating protein)
- C6orf136 (chromosome 6 open reading frame 136)
- TMEM144 (transmembrane protein 144)
- ZFPM2 (zinc finger protein, FOG family member 2)
- PRH1-TAS2R14 (PRH1-TAS2R14 readthrough)
- KCTD21 (potassium channel tetramerization domain containing 21)
- SSC5D (scavenger receptor cysteine rich family member with 5 domains)
- PRRG3 (proline rich and Gla domain 3)
- ATP6V1G2 (ATPase H+ transporting V1 subunit G2)
- ACP5 (acid phosphatase 5, tartrate resistant)
- RNF113A (ring finger protein 113A)
- C1QTNF2 (C1q and TNF related 2)
- RAMACL (RNA guanine-7 methyltransferase activating subunit like)
- ARHGAP32 (Rho GTPase activating protein 32)
- TMEM45A (transmembrane protein 45A)
- DNAJB11 (DnaJ heat shock protein family (Hsp40) member B11)
- PLPPR3 (phospholipid phosphatase related 3)
- VAMP7 (vesicle associated membrane protein 7)
- CCSER1 (coiled-coil serine rich protein 1)
- VIL1 (villin 1)
- IGFLR1 (IGF like family receptor 1)
- ZNF615 (zinc finger protein 615)
- IFIT3 (interferon induced protein with tetratricopeptide repeats 3)
- PLLP (plasmolipin)
- NRDE2 (NRDE-2, necessary for RNA interference, domain containing)
- RBM15 (RNA binding motif protein 15)
- MAIP1 (matrix AAA peptidase interacting protein 1)
- PEX11A (peroxisomal biogenesis factor 11 alpha)
- TLL2 (tolloid like 2)
- TMEM106A (transmembrane protein 106A)
- GIT2 (GIT ArfGAP 2)
- EIF2B3 (eukaryotic translation initiation factor 2B subunit gamma)
- GP6 (glycoprotein VI platelet)
- CPNE2 (copine 2)
- FMNL1 (formin like 1)
- PPP2R5E (protein phosphatase 2 regulatory subunit B'epsilon)
- NAGLU (N-acetyl-alpha-glucosaminidase)
- TPGS1 (tubulin polyglutamylase complex subunit 1)
- LRCH2 (leucine rich repeats and calponin homology domain containing 2)
- USP48 (ubiquitin specific peptidase 48)
- ZNRF2 (zinc and ring finger 2)
- ARHGEF37 (Rho guanine nucleotide exchange factor 37)
- NOL4 (nucleolar protein 4)
- MRPL14 (mitochondrial ribosomal protein L14)
- ANKRD36 (ankyrin repeat domain 36)
- TAF8 (TATA-box binding protein associated factor 8)
- TTC13 (tetratricopeptide repeat domain 13)
- CEP112 (centrosomal protein 112)
- COG6 (component of oligomeric golgi complex 6)
- URB2 (URB2 ribosome biogenesis homolog)
- SLC35F6 (solute carrier family 35 member F6)
- MPP3 (MAGUK p55 scaffold protein 3)
- GINS1 (GINS complex subunit 1)
- NFE2L1 (NFE2 like bZIP transcription factor 1)
- SLIT2 (slit guidance ligand 2)
- LMO4 (LIM domain only 4)
- MGMT (O-6-methylguanine-DNA methyltransferase)
- ARL10 (ARF like GTPase 10)
- CNPPD1 (cyclin Pas1/PHO80 domain containing 1)
- IL7 (interleukin 7)
- ACRV1 (acrosomal vesicle protein 1)
- LYPD3 (LY6/PLAUR domain containing 3)
- DENND1C (DENN domain containing 1C)
- SETD7 (SET domain containing 7, histone lysine methyltransferase)
- MVB12B (multivesicular body subunit 12B)
- DISP1 (dispatched RND transporter family member 1)
- PSMD10 (proteasome 26S subunit, non-ATPase 10)
- LRRC20 (leucine rich repeat containing 20)
- CDC42SE1 (CDC42 small effector 1)
- B3GALT6 (beta-1,3-galactosyltransferase 6)
- PDP2 (pyruvate dehydrogenase phosphatase catalytic subunit 2)
- ZNF432 (zinc finger protein 432)
- STN1 (STN1 subunit of CST complex)
- SPARCL1 (SPARC like 1)
- RHOBTB2 (Rho related BTB domain containing 2)
- HSF5 (heat shock transcription factor 5)
- FSIP1 (fibrous sheath interacting protein 1)
- USP51 (ubiquitin specific peptidase 51)
- TCL1B (TCL1 family AKT coactivator B)
- NME9 (NME/NM23 family member 9)
- SLC4A10 (solute carrier family 4 member 10)
- CDHR3 (cadherin related family member 3)
- MFAP1 (microfibril associated protein 1)
- RPP30 (ribonuclease P/MRP subunit p30)
- COX11 (cytochrome c oxidase copper chaperone COX11)
- MBNL1 (muscleblind like splicing regulator 1)
- UNC93B1 (unc-93B1 regulator of TLR signaling)
- GPR156 (G protein-coupled receptor 156)
- SNX32 (sorting nexin 32)
- NDUFV1 (NADH:ubiquinone oxidoreductase core subunit V1)
- MRPS28 (mitochondrial ribosomal protein S28)
- AGFG1 (ArfGAP with FG repeats 1)
- NEXN (nexilin F-actin binding protein)
- ABL2 (ABL proto-oncogene 2, non-receptor tyrosine kinase)
- FAM114A1 (family with sequence similarity 114 member A1)
- FNBP1L (formin binding protein 1 like)
- DRAM2 (DNA damage regulated autophagy modulator 2)
- PHACTR1 (phosphatase and actin regulator 1)
- AFTPH (aftiphilin)
- INTS12 (integrator complex subunit 12)
- GALC (galactosylceramidase)
- GLIPR2 (GLI pathogenesis related 2)
- NFKBID (NFKB inhibitor delta)
- CLU (clusterin)
- BCAS3 (BCAS3 microtubule associated cell migration factor)
- ENY2 (ENY2 transcription and export complex 2 subunit)
- MMS22L (MMS22 like, DNA repair protein)
- KIF11 (kinesin family member 11)
- MICA (MHC class I polypeptide-related sequence A)
- PWP1 (PWP1 homolog, endonuclein)
